CPC003 HA1E 24H-deguelin(-)-10.0
Homo sapiens, Enrichr library LINCS L1000 Chem Pert

Set type: genes differentially expressed after treatment with a drug or compound
Resource: https://clue.io/

Up-regulated or higher (45):
ADH5, AGER, AGXT, ALDH3A2, ANKMY1, APOE, ASRGL1, ATP11A, ATXN7L1, C2CD5, CA14, CA4, CASKIN2, CDH3, CDHR1, CEP76, CEP97, CRY2, DCAF10, DLG3, DTL, FERMT2, GOLGA2, GRID2, GYS1,
HDAC6, HSD17B11, HTR3A, IGHM, INF2, ING1, JUN, KRT4, LOX, MAP4, PRG4, PTK2B, PTPN21, RBM15B, SLC27A3, SMC1A, SNCA, SYNGR3, UBE2C, WASHC3

Down-regulated or lower (33):
- CCHCR1 (coiled-coil alpha-helical rod protein 1)
- DBI (diazepam binding inhibitor, acyl-CoA binding protein)
- BATF (basic leucine zipper ATF-like transcription factor)
- ZNF768 (zinc finger protein 768)
- AGPAT1 (1-acylglycerol-3-phosphate O-acyltransferase 1)
- DSG2 (desmoglein 2)
- CHRDL1 (chordin like 1)
- CCL5 (C-C motif chemokine ligand 5)
- AP1M2 (adaptor related protein complex 1 subunit mu 2)
- CDC14B (cell division cycle 14B)
- CPNE6 (copine 6)
- APMAP (adipocyte plasma membrane associated protein)
- TNFRSF4 (TNF receptor superfamily member 4)
- CPOX (coproporphyrinogen oxidase)
- TMEM230 (transmembrane protein 230)
- DRD1 (dopamine receptor D1)
- ULK2 (unc-51 like autophagy activating kinase 2)
- ETF1 (eukaryotic translation termination factor 1)
- HLA-DRA (major histocompatibility complex, class II, DR alpha)
- NOTCH1 (notch receptor 1)
- ID4 (inhibitor of DNA binding 4)
- ENPP1 (ectonucleotide pyrophosphatase/phosphodiesterase 1)
- ID3 (inhibitor of DNA binding 3)
- GPSM3 (G protein signaling modulator 3)
- CLPX (caseinolytic mitochondrial matrix peptidase chaperone subunit X)
- NAXD (NAD(P)HX dehydratase)
- GNB5 (G protein subunit beta 5)
- ABHD2 (abhydrolase domain containing 2, acylglycerol lipase)
- TM4SF1 (transmembrane 4 L six family member 1)
- ZXDC (ZXD family zinc finger C)
- CBFA2T2 (CBFA2/RUNX1 partner transcriptional co-repressor 2)
- ATP2B3 (ATPase plasma membrane Ca2+ transporting 3)
- EHMT1 (euchromatic histone lysine methyltransferase 1)
